Organism: Homo sapiens
Source: Enrichr library LINCS L1000 Chem Pert
Set type: genes differentially expressed after treatment with a drug or compound
Resource: https://clue.io/

Up-regulated or higher (152):
NOS2, RTN3, ITGA2B, GPRASP3, KARS1, CXCR5, IDH3A, ZNF148, P2RY14, CTBP2, PTN, PLCE1, CYP1A2, ARMC6, ARHGAP22, SYNRG, DDX28, LOC145678, MAP4K5, PRPF18, ZBTB24, PPP3CB, ITPR1, ATP5F1D, NPM1,
PPAN, ESR1, AAK1, ZNF512B, ASCC1, PDGFRA, PPP2R5D, SNHG32, KAT8, LMF2, KIR3DL1, RPS16, NR4A3, PMAIP1, PRKG1, PRDM5, CLEC10A, IL22RA1, CEP68, P2RY2, IDH3G, GRM5, TGFB2, CLCNKB, AGER,
PRKCI, PRDM9, DTX2, KCNA2, NTRK3, HUS1, NOP14-AS1, ULK2, IFNW1, IER3IP1, CNOT1, HAVCR1, COCH, KLK13, XIST, NCK1, HAX1, ID3, PPID, CCND2, NR3C1, COMMD8, MIA2, CNPPD1, TAF1D,
PRR16, PNP, KCNJ3, ADAM17, PPIA, WWC2, RADX, DTNA, IDH3B, NTRK2, ITGB4, KCNA3, COPZ1, CLU, IMPG1, PDE4A, MRPL24, ISG20L2, ITGB3, RBCK1, PPP6R1, IFT122, KCNA10, TMEM62, PPFIBP2,
CHD8, CCL17, NEU2, PSORS1C2, NPAS1, ALDH1A2, APOA1, ACAA2, NRP1, DKFZP434A062, HNRNPA3, DUSP26, PUS7L, LGR4, EPS8L2, CALU, CCND1, PPP1R9A, KLHL20, ADARB1, CDK10, TBC1D1, ECEL1, ENSA, ARHGAP19,
LGI2, ATP6V0A1, MAB21L1, PRDM16, HUNK, HTR3A, PBX1, ITGA4, ERBIN, GGCX, HBB, SEC63, RAB3GAP2, KRT31, ITCH, ZWILCH, LDLRAP1, KDM4A, NPAS2, NOX4, MEAK7, PMEPA1, ID4, TMEM161A, HSPG2,
PNOC, BAHCC1

Down-regulated or lower (139):
- ABHD17A (abhydrolase domain containing 17A, depalmitoylase)
- ACAT1 (acetyl-CoA acetyltransferase 1)
- ACRV1 (acrosomal vesicle protein 1)
- ADAM10 (ADAM metallopeptidase domain 10)
- ADAMTS2 (ADAM metallopeptidase with thrombospondin type 1 motif 2)
- ADCK2 (aarF domain containing kinase 2)
- ALDOC (aldolase, fructose-bisphosphate C)
- AMPD3 (adenosine monophosphate deaminase 3)
- ANKRD36BP2 (ankyrin repeat domain 36B pseudogene 2)
- ANKRD55 (ankyrin repeat domain 55)
- ANXA11 (annexin A11)
- ANXA5 (annexin A5)
- APBB2 (amyloid beta precursor protein binding family B member 2)
- APOBR (apolipoprotein B receptor)
- AQP3 (aquaporin 3 (Gill blood group))
- ARHGAP25 (Rho GTPase activating protein 25)
- ARHGAP28 (Rho GTPase activating protein 28)
- ARIH2 (ariadne RBR E3 ubiquitin protein ligase 2)
- ASAH1 (N-acylsphingosine amidohydrolase 1)
- ASB1 (ankyrin repeat and SOCS box containing 1)
- ASIC2 (acid sensing ion channel subunit 2)
- ASMT (acetylserotonin O-methyltransferase)
- ASPN (asporin)
- ATP2C1 (ATPase secretory pathway Ca2+ transporting 1)
- ATP6V1D (ATPase H+ transporting V1 subunit D)
- ATXN7L1 (ataxin 7 like 1)
- AUH (AU RNA binding methylglutaconyl-CoA hydratase)
- BABAM2 (BRISC and BRCA1 A complex member 2)
- BAD (BCL2 associated agonist of cell death)
- BECN1 (beclin 1)
- BLOC1S1 (biogenesis of lysosomal organelles complex 1 subunit 1)
- BMS1 (BMS1 ribosome biogenesis factor)
- CA12 (carbonic anhydrase 12)
- CALCA (calcitonin related polypeptide alpha)
- CAPNS1 (calpain small subunit 1)
- CAPRIN1 (cell cycle associated protein 1)
- CASKIN2 (CASK interacting protein 2)
- CASP3 (caspase 3)
- CCHCR1 (coiled-coil alpha-helical rod protein 1)
- CCL5 (C-C motif chemokine ligand 5)
- CCNT2 (cyclin T2)
- CD3G (CD3 gamma subunit of T-cell receptor complex)
- CD86 (CD86 molecule)
- CDK14 (cyclin dependent kinase 14)
- CDK9 (cyclin dependent kinase 9)
- CENPC (centromere protein C)
- CENPM (centromere protein M)
- CENPN (centromere protein N)
- CEP83 (centrosomal protein 83)
- CGREF1 (cell growth regulator with EF-hand domain 1)
- CHD3 (chromodomain helicase DNA binding protein 3)
- CHI3L1 (chitinase 3 like 1)
- CHIC2 (cysteine rich hydrophobic domain 2)
- CHMP6 (charged multivesicular body protein 6)
- CMKLR1 (chemerin chemokine-like receptor 1)
- CNOT4 (CCR4-NOT transcription complex subunit 4)
- CNTLN (centlein)
- CNTN2 (contactin 2)
- COPB2 (coat protein complex I subunit beta 2)
- COX15 (cytochrome c oxidase assembly factor COX15)
- CPSF1 (cleavage and polyadenylation specific factor 1)
- CREBBP (CREB binding lysine acetyltransferase)
- CROCC (ciliary rootlet coiled-coil, rootletin)
- CRY1 (cryptochrome circadian regulator 1)
- CYP4A11 (cytochrome P450 family 4 subfamily A member 11)
- DAXX (death domain associated protein)
- DCLK2 (doublecortin like kinase 2)
- DDX19A (DEAD-box helicase 19A)
- DECR1 (2,4-dienoyl-CoA reductase 1)
- DEGS1 (delta 4-desaturase, sphingolipid 1)
- DENR (density regulated re-initiation and release factor)
- DFFA (DNA fragmentation factor subunit alpha)
- DNAH3 (dynein axonemal heavy chain 3)
- DNAJA3 (DnaJ heat shock protein family (Hsp40) member A3)
- DNAJC4 (DnaJ heat shock protein family (Hsp40) member C4)
- DNALI1 (dynein axonemal light intermediate chain 1)
- DTNB (dystrobrevin beta)
- EDNRB (endothelin receptor type B)
- EEF1D (eukaryotic translation elongation factor 1 delta)
- EHMT1 (euchromatic histone lysine methyltransferase 1)
- ELAVL1 (ELAV like RNA binding protein 1)
- ELF5 (E74 like ETS transcription factor 5)
- EML3 (EMAP like 3)
- ERAP1 (endoplasmic reticulum aminopeptidase 1)
- ESRRA (estrogen related receptor alpha)
- FBRS (fibrosin)
- FBXO11 (F-box protein 11)
- FBXW7 (F-box and WD repeat domain containing 7)
- FGFR2 (fibroblast growth factor receptor 2)
- FTCD (formimidoyltransferase cyclodeaminase)
- GALNT2 (polypeptide N-acetylgalactosaminyltransferase 2)
- GAP43 (growth associated protein 43)
- GFER (growth factor, augmenter of liver regeneration)
- GGTLC2 (gamma-glutamyltransferase light chain 2)
- GNG11 (G protein subunit gamma 11)
- GNPDA1 (glucosamine-6-phosphate deaminase 1)
- GPD2 (glycerol-3-phosphate dehydrogenase 2)
- GPR161 (G protein-coupled receptor 161)
- GPX7 (glutathione peroxidase 7)
- HADHB (hydroxyacyl-CoA dehydrogenase trifunctional multienzyme complex subunit beta)
- HAND2 (heart and neural crest derivatives expressed 2)
- HESX1 (HESX homeobox 1)
- HFE (homeostatic iron regulator)
- HIKESHI (heat shock protein nuclear import factor hikeshi)
- HOXD10 (homeobox D10)
- HPRT1 (hypoxanthine phosphoribosyltransferase 1)
- HROB (homologous recombination factor with OB-fold)
- HSPH1 (heat shock protein family H (Hsp110) member 1)
- HTR3B (5-hydroxytryptamine receptor 3B)
- INPP1 (inositol polyphosphate-1-phosphatase)
- ISOC1 (isochorismatase domain containing 1)
- JADE2 (jade family PHD finger 2)
- JMJD6 (jumonji domain containing 6, arginine demethylase and lysine hydroxylase)
- LAGE3 (L antigen family member 3)
- LIPA (lipase A, lysosomal acid type)
- MAP2K5 (mitogen-activated protein kinase kinase 5)
- MNAT1 (MNAT1 component of CDK activating kinase)
- MYL9 (myosin light chain 9)
- NNT (nicotinamide nucleotide transhydrogenase)
- NUSAP1 (nucleolar and spindle associated protein 1)
- PHGDH (phosphoglycerate dehydrogenase)
- PSMD2 (proteasome 26S subunit ubiquitin receptor, non-ATPase 2)
- RAB3GAP1 (RAB3 GTPase activating protein catalytic subunit 1)
- RHOV (ras homolog family member V)
- RPN1 (ribophorin I)
- RRN3 (RNA polymerase I transcription factor RRN3)
- SCP2 (sterol carrier protein 2)
- SGCB (sarcoglycan beta)
- SLC25A14 (solute carrier family 25 member 14)
- SPAG7 (sperm associated antigen 7)
- STAT5B (signal transducer and activator of transcription 5B)
- STXBP2 (syntaxin binding protein 2)
- TMCO1 (transmembrane and coiled-coil domains 1)
- TMEM97 (transmembrane protein 97)
- TSPAN3 (tetraspanin 3)
- USP14 (ubiquitin specific peptidase 14)
- ZC2HC1C (zinc finger C2HC-type containing 1C)
- ZNF451 (zinc finger protein 451)
- ZNF586 (zinc finger protein 586)

Set: CPC014 MCF7 24H-hy-10459-10.0
